# Alzheimer Disease Up-Regulated Genes In CA1 Area Of Hippocampus Colangelo PMID12391607

Organism: Homo sapiens
Source: Enrichr library HDSigDB Human 2021
Set type: gene signatures collected for Huntington's disease research
Resource: https://www.hdinhd.org/

Genes (16):
- PDCD5 (programmed cell death 5)
- CCL20 (C-C motif chemokine ligand 20)
- TNFAIP2 (TNF alpha induced protein 2)
- CD83 (CD83 molecule)
- PLA2G4A (phospholipase A2 group IVA)
- FAS (Fas cell surface death receptor)
- CTSC (cathepsin C)
- DAXX (death domain associated protein)
- CEBPB (CCAAT enhancer binding protein beta)
- CCL2 (C-C motif chemokine ligand 2)
- IL1B (interleukin 1 beta)
- NFKB2 (nuclear factor kappa B subunit 2)
- APP (amyloid beta precursor protein)
- ERBB2 (erb-b2 receptor tyrosine kinase 2)
- PTGS2 (prostaglandin-endoperoxide synthase 2)
- IL1A (interleukin 1 alpha)

Study: PMID:12391607
